Organism: Homo sapiens
Source: Enrichr library L1000 Kinase and GPCR Perturbations
Set type: genes differentially expressed after knockdown, knockout, mutation or overexpression of the named gene
Resource: https://clue.io/

Up-regulated or higher (300):
AAK1, ACKR2, ACTR8, ADAM22, ADAM5, ADCYAP1R1, ADGRB3, AFF2, AGFG2, AGRP, AMELX, AMOT, ANKRD26, ANO2, ANP32A-IT1, ARK2N, ARMC8, ARMC9, ASTN1, ATPAF2, B9D1, BBS9, BCL2, BMP3, BRD7P3,
BTBD8, BTN2A3P, C2orf42, CACNA1B, CACNA1I, CADM3, CCDC57, CCT8L2, CDADC1, CDC73, CDH22, CDKL5, CEBPE, CEP295, CFAP410, CHD2, CHRNE, CNGB3, CNOT4, COQ8B, CPLANE1, CYP2A7P1, DBF4B, DCAF4, DCHS2,
DHX57, DIAPH2-AS1, DISC1, DLGAP1, DLGAP2, DMC1, DNAJC28, DOCK5, DOP1A, EEF1A1, EFCC1, ELAC1, ELL, ELP6, ERC2-IT1, ESS2, ETV3, EXOG, EXOSC4, F2RL3, FAM106A, FAM90A1, FBXL18, FBXW10B, FERRY3,
FETUB, FOXE3, FRMPD4, FSTL4, G6PC2, GABRA4, GABRD, GAPDH, GAPDHS, GH2, GIGYF2, GLI2, GNAT2, GNRHR, GPALPP1, GPATCH8, GPR50, GPX5, GRM7, GSTT4, HCG4B, HCRTR1, HDGFL3, HEMK2, HERC4,
HES2, HFE, HLA-DOA, HOXA3, HPCAL4, ICOSLG, IFNA6, IFNW1, IGSF9B, IKZF1, IL12A, IL22, IL33R, IL5, ING4, INHA, IRS4, ITFG2, JADE2, JAK3, JMJD4, KCNQ3, KDM4D, KDM5A, KHNYN,
KIAA1654, KIT, KLF17P1, KLK13, KLRG1, KRT19P2, KRTAP2-4, L3MBTL1, LILRA5, LINC00474, LOC100130331, LOC400084, LOC441601, LOC729164, LRIT1, LY6G6E, LYZL6, MAP1A, MAP3K13, MAP3K7, MBL1P, MC2R, MC3R, MCF2, MEGF8,
MKRN3, MKRN7P, MR1, MS4A5, MTCL2, MTOR, MTRF1L, MYH15, MYO15A, NAA40, NAB2, NEURL1, NEUROD4, NF1, NHLRC2, NIPAL3, NOS2, NOVA2, NPAP1, NR5A1, OCLM, OPN1SW, OPRK1, OR1A2, OR1E1,
OR2H2, OR2S2, OR7C1, OR7E19P, P2RX6, PAK5, PAPOLG, PCDHA2, PCDHB6, PCNX1, PDE12, PDE6A, PDGFB, PDX1, PHF24, PHF3, PIK3C3, PMS2P4, PPBPP2, PPIA, PPP4R4, PRAMEF10, PRDM9, PRKCQ, PRKN,
PRX, PSG1, PVT1, QPCTL, RAD52, RARB, RASAL2, RBM19, RBMS2, RCVRN, RGS12, RGS6, RGS7, RHEB, RIC3, RIF1, RNASEL, RPL23A, RPL32, RPL37, RPL41, RPL7A, RPS10, RPS12, RPS14,
RPS18, RPS24, RRAGB, RSPH6A, RUNX2, SART3, SCAND2P, SCAPER, SCRN3, SEMA3D, SEMA4F, SENP3, SIGLEC7, SIGLEC8, SIK2, SLC30A4, SLCO1A2, SMG6, SMIM14, SMIM2, SNAPC3, SP3P, SPACA1, SPATA31C2, SSTR4,
STEEP1, STOML1, SYT5, TAAR5, TAS2R14, TAS2R8, TBX1, TBX19, TEX13A, THTPA, TIMM17A, TMEM53, TNFRSF8, TNKS, TNP2, TP53AIP1, TRIM27, TRIM46, TRIP11, TRPC4, TRPC7, TUBGCP4, UCP1, UNC13A, URB1,
USP29, UTP14A, VPS37A, VPS41, VPS45, WNT2B, ZBTB7A, ZBTB7C, ZC3H7B, ZCCHC4, ZFP2, ZKSCAN5, ZNF155, ZNF197, ZNF223, ZNF224, ZNF225, ZNF235, ZNF248, ZNF343, ZNF345, ZNF362, ZNF576, ZNF614, ZNF79

Down-regulated or lower (300):
SMARCC1, CMC2, FAM66D, SMPD1, ANXA7, SETD1A, OAZ3, GAN, ACKR5, GFM1, B4GALT2, SLC66A2, WNT8B, BTNL2, BICDL1, COLGALT1, GET1, BRAF, KRT8, PIN1P1, KLHL25, BLTP3B, TRIM10, NELFB, LGALS13,
ZBTB1, H2BC14, KRT83, RPS3A, IL23A, PSPN, FOXN1, GLE1, SMAD9, ZDHHC18, UPK3A, ATMIN, PARP16, RPS6KB2, RPN1, H4C4, PIWIL2, CRYAA, LCAT, MKKS, ECE2, ACHE, BUB1, H2AC16, DPM2,
ELL2, TBL1Y, SZRD1, CFAP46, SDHC, TRPM8, PRR34, PLCB2, AFG3L2, H4C1, LRP5L, RASSF7, EBF2, H2BC6, GUCA1B, ETFB, KSR1, FAABTP, LOC100131532, RAB30, MDM2, PRDM5, ZKSCAN8, COQ7, DNAH9,
ASAH1, HNF1B, ARSB, PRSS53, PRKAR2A, GTPBP3, UPF3A, LIMD1, DYRK1A, H2AC15, NFKB2, CDH20, RIPPLY3, CPLX2, P2RX2, ENPP1, H3C1, H3C11, ENOX2, CZIB, LRRC37BP1, SLC25A10, METTL5, PPIAL4A, NR2F6,
PPP2R5A, USP22, TLK1, SPEF1, CRHR2, ZNF552, GPR3, USP39, DOK4, NOP56, PFN1, IL17RC, PARPBP, SNRNP200, IL5RA, LPP, MRPS2, DYRK2, ZSCAN12, RLBP1, DRC8, SLC19A4P, TUBA4B, SLC30A5, NSD3,
GP6, PLCD1, MRPS16, FOXN2, H4C13, GNRH1, HCFC1, ZDHHC3, SEMG2, RANBP9, HSBP1, ARL2BP, CHRNA6, UBN1, USP7, FAM149A, E2F4, ALG3, NINJ2, IL37, OCEL1, PAX7, ABHD8, SCN5A, ANAPC1,
TMEM11, COPZ1, SMYD5, MAPKAPK5-AS1, SLC17A9, LOC100129648, OR7A17, PSME1, OLAH, ARHGAP11A, PSMD2, LMTK1, BCL2L11, RBP3, ARSF, GTPBP10, COX4I1, INSL6, NLGN3, SRY, H2BC9, SDHB, PGP, KCNA1, PDPK1,
RECQL4, ARL4D, KRT8P12, REXO4, NPFFR1, GPD2, CCR6, PDK3, NUP214, FUS, RARG, DHX29, H2AC4, PFKFB4, ARHGEF17, PIK3R2, ST8SIA2, SCN11A, TPRKB, HCG9, PCDHGA11, H4C2, LOC100128640, PPEF2, SGK2,
SAA3P, TBC1D30, BAZ2A, RALBP1, H4C5, C14ORF56, ATP2B3, H3C7, FURIN, JPT2, UBE2D2, RBM34, ANKMY1, RPGRIP1, GDF15, FN1, TBC1D1, NDUFAF5, APPBP2, SCNN1G, CDKAL1, FAM153A, ZCCHC14, FGF8, IGF2R,
ZNF613, TRAF2, WNT1, PRO2964, VPS4A, AK1, YEATS4, H2BC3, MTNR1B, SLC6A9, DEXI, OBP2A, FAAP24, TAF4B, PLPPR2, HCRT, FGF16, RMND5A, CPSF6, FOXD3, HTR7P1, SLC7A5, CTDSPL, H2AC13, H4C6,
PPFIA3, SNX15, HSD17B11, GUCY2D, ICE2, LRCH1, MUC1, AP1B1, H2AX, CMPK1, TLE1, FAM76A, TRGV5, GPATCH4, SARDH, VAT1, TNS2, NUP50, KRR1, SURF1, CTDSP2, WDR55, PPP6R3, ONECUT1, GPR107,
HS3ST3B1, GFER, ZZEF1, LSM5, PKP3, ICMT, INTS3, NCS1, HYAL2, CNOT9, ADRA1A, CIZ1, PFKFB2, H2BC10, IKZF5, DUSP3, ASIC4, EIF4EBP2, TREX2, H3-4, DDX28, ZNF467, ELK4, RPL22, KMT2A

Gene list: TESK1 knockdown 96h HEPG2
